Organism: Mus musculus
Source: Enrichr library RummaGEO DrugPerturbations 2025
Set type: genes differentially expressed after treatment with a drug or compound
Resource: https://rummageo.com/

Up-regulated or higher (43):
Tceanc2, Rnf213, Irf1, Tap1, Nlrc5, Elapor1, Jun, Trim21, Socs1, Eif2ak2, Tnfsf10, Art3, Tent5a, Parp10, Adam12, Pcif1, Sting1, Tor3a, Pou4f1, Brdt, Psmb9, Stat2, Stxbp5, Rtp4, Parp14,
Arid5a, Man1c1, Ripk1, Cd274, Pcdh17, Dtx3l, Fgl2, Samhd1, Trim25, Ncoa7, Irf8, Cxcl9, Mtfr2, Ube2l6, Prdm1, Stat1, Tceal9, Tlr3

Down-regulated or lower (112):
- 2900026A02Rik (RIKEN cDNA 2900026A02 gene)
- Acsl3 (acyl-CoA synthetase long-chain family member 3)
- Adamts5 (ADAM metallopeptidase with thrombospondin type 1 motif 5)
- Ahdc1 (AT hook, DNA binding motif, containing 1)
- Arl4a (ADP-ribosylation factor-like 4A)
- Atp6v0a4 (ATPase, H+ transporting, lysosomal V0 subunit A4)
- Bahcc1 (BAH domain and coiled-coil containing 1)
- Barx2 (BarH-like homeobox 2)
- Bcl11a (BCL11 transcription factor A)
- Bcl9l (B cell CLL/lymphoma 9-like)
- Camk2n1 (calcium/calmodulin-dependent protein kinase II inhibitor 1)
- Cavin2 (caveolae associated 2)
- Cdkn1b (cyclin dependent kinase inhibitor 1B)
- Chdh (choline dehydrogenase)
- Cnih3 (cornichon family AMPA receptor auxiliary protein 3)
- Cnksr3 (Cnksr family member 3)
- Crybg1 (crystallin beta-gamma domain containing 1)
- Cxcr5 (C-X-C motif chemokine receptor 5)
- Cyp1b1 (cytochrome P450, family 1, subfamily b, polypeptide 1)
- Cyp26b1 (cytochrome P450, family 26, subfamily b, polypeptide 1)
- Dact2 (dishevelled-binding antagonist of beta-catenin 2)
- Ddit4l (DNA-damage-inducible transcript 4-like)
- Dlc1 (deleted in liver cancer 1)
- Gpt (glutamic pyruvic transaminase, soluble)
- Dusp4 (dual specificity phosphatase 4)
- Efnb1 (ephrin B1)
- Ehf (ets homologous factor)
- Hlf (HLF transcription factor, PAR bZIP family)
- Ephb4 (Eph receptor B4)
- Erf (Ets2 repressor factor)
- Ets1 (Ets proto-oncogene 1, transcription factor)
- F2rl1 (F2R like trypsin receptor 1)
- Fat2 (FAT atypical cadherin 2)
- Fbxo32 (F-box protein 32)
- Fcgbp (Fc fragment of IgG binding protein)
- Fgf1 (fibroblast growth factor 1)
- Fgfr2 (fibroblast growth factor receptor 2)
- Foxq1 (forkhead box Q1)
- Frmd4a (FERM domain containing 4A)
- Gata3 (GATA binding protein 3)
- Id2 (inhibitor of DNA binding 2)
- Id4 (inhibitor of DNA binding 4)
- Idi1 (isopentenyl-diphosphate delta isomerase)
- Iffo2 (intermediate filament family orphan 2)
- Igfbp5 (insulin-like growth factor binding protein 5)
- Il9r (interleukin 9 receptor)
- Inhbb (inhibin beta-B)
- Irx3 (Iroquois related homeobox 3)
- Jag1 (jagged 1)
- Kcnn4 (potassium intermediate/small conductance calcium-activated channel, subfamily N, member 4)
- Kitl (kit ligand)
- Klf3 (Kruppel-like transcription factor 3 (basic))
- Klf4 (Kruppel-like transcription factor 4 (gut))
- Krt14 (keratin 14)
- Krt6a (keratin 6A)
- Ldlrap1 (low density lipoprotein receptor adaptor protein 1)
- Lgr4 (leucine-rich repeat-containing G protein-coupled receptor 4)
- Lhfpl2 (lipoma HMGIC fusion partner-like 2)
- Lifr (LIF receptor alpha)
- Lpin1 (lipin 1)
- Lrrfip1 (leucine rich repeat (in FLII) interacting protein 1)
- LTO1 (ABCE maturation factor)
- Mafb (MAF bZIP transcription factor B)
- Mrgpre (MAS-related GPR, member E)
- Mtss1 (MTSS I-BAR domain containing 1)
- Nav2 (neuron navigator 2)
- Notch1 (notch 1)
- Nr2f2 (nuclear receptor subfamily 2, group F, member 2)
- Ntrk2 (neurotrophic tyrosine kinase, receptor, type 2)
- Pak3 (p21 (RAC1) activated kinase 3)
- Palld (palladin, cytoskeletal associated protein)
- Palmd (palmdelphin)
- Pappa (pregnancy-associated plasma protein A)
- Pde1c (phosphodiesterase 1C)
- Pdgfb (platelet derived growth factor subunit B)
- Peak1 (pseudopodium-enriched atypical kinase 1)
- Pex5 (peroxisomal biogenesis factor 5)
- Plec (plectin)
- Pmepa1 (prostate transmembrane protein, androgen induced 1)
- Prss23 (serine protease 23)
- Ptma (prothymosin alpha)
- Rabep1 (rabaptin, RAB GTPase binding effector protein 1)
- Raph1 (Ras association (RalGDS/AF-6) and pleckstrin homology domains 1)
- Rara (retinoic acid receptor, alpha)
- Rassf10 (Ras association (RalGDS/AF-6) domain family (N-terminal) member 10)
- Runx1 (runt related transcription factor 1)
- Sap30 (Sin3A associated protein 30)
- Sgk1 (serum/glucocorticoid regulated kinase 1)
- Sik1 (salt inducible kinase 1)
- Slc27a3 (solute carrier family 27 (fatty acid transporter), member 3)
- Slc5a3 (solute carrier family 5 (inositol transporters), member 3)
- Smad7 (SMAD family member 7)
- Sox2 (SRY (sex determining region Y)-box 2)
- Sox4 (SRY (sex determining region Y)-box 4)
- Srcin1 (SRC kinase signaling inhibitor 1)
- Stk10 (serine/threonine kinase 10)
- Swap70 (SWA-70 protein)
- Syn3 (synapsin III)
- Synpo (synaptopodin)
- Tfap2c (transcription factor AP-2, gamma)
- Tgfb2 (transforming growth factor, beta 2)
- Tle3 (transducin-like enhancer of split 3)
- Tnrc18 (trinucleotide repeat containing 18)
- Tns4 (tensin 4)
- TP63
- Tpm1 (tropomyosin 1, alpha)
- Trabd2b (TraB domain containing 2B)
- Trib2 (tribbles pseudokinase 2)
- Trps1 (transcriptional repressor GATA binding 1)
- Vdr (vitamin D (1,25-dihydroxyvitamin D3) receptor)
- Wnt7b (WNT family member 7B)
- Zfhx3 (zinc finger homeobox 3)

Gene set: GSE201882,GSE201883 3 V 1 INTERFERON GAMMA MOUSE
Study: GSE201882, GSE201883
